Set: CPC012 PHH 24H-BRD-A43155244-10.0
Species: Homo sapiens
Database: Enrichr library LINCS L1000 Chem Pert
Set type: genes differentially expressed after treatment with a drug or compound
Resource: https://clue.io/

Up-regulated or higher (62):
COPZ2, HEMK1, ACSBG1, PODNL1, CD69, MPC2, CHMP6, UBQLN2, FAM149B1, KPNB1, PLXNA1, CASP1, SPICE1, CRCP, PTK2B, CDK19, DNASE1L1, TIMP2, SH3BP5, PMM2, GAS2, PHGDH, KDM5A, RFC2, RITA1,
DICER1, ZNF365, ANKRA2, CDV3, ZNF586, PLXDC1, HSP90B1, RAD50, HNF4G, FOXC2, IGHM, SZRD1, CEP85, MELK, POLG2, DDX4, CCHCR1, COX16, ATP2B2, RHOV, BAP1, ARID1A, GPR22, HSPH1, APOE,
LYRM1, ECHDC1, DCTN5, GDI2, HCG4B, KLHL21, BFSP2, NREP, SKP1, BSPRY, RSU1, HERC6

Down-regulated or lower (60):
- POP4 (POP4 ribonuclease P/MRP subunit)
- KRT19P2 (keratin 19 pseudogene 2)
- DHX38 (DEAH-box helicase 38)
- ACOT7 (acyl-CoA thioesterase 7)
- IL1R1 (interleukin 1 receptor type 1)
- NTRK2 (neurotrophic receptor tyrosine kinase 2)
- CLN3 (CLN3 lysosomal/endosomal transmembrane protein, battenin)
- B9D2 (B9 domain containing 2)
- ASS1 (argininosuccinate synthase 1)
- CASKIN2 (CASK interacting protein 2)
- NAV2 (neuron navigator 2)
- KAZALD1 (Kazal type serine peptidase inhibitor domain 1)
- USP14 (ubiquitin specific peptidase 14)
- COX7A2 (cytochrome c oxidase subunit 7A2)
- BMAL1 (basic helix-loop-helix ARNT like 1)
- ZNF132 (zinc finger protein 132)
- GNPDA1 (glucosamine-6-phosphate deaminase 1)
- ANAPC5 (anaphase promoting complex subunit 5)
- IGFALS (insulin like growth factor binding protein acid labile subunit)
- ACTL7A (actin like 7A)
- NRTN (neurturin)
- ATF5 (activating transcription factor 5)
- GUF1 (GTP binding elongation factor GUF1)
- ZNF493 (zinc finger protein 493)
- ATXN10 (ataxin 10)
- NRSN2 (neurensin 2)
- TM4SF1 (transmembrane 4 L six family member 1)
- GM2A (ganglioside GM2 activator)
- KIR3DL1 (killer cell immunoglobulin like receptor, three Ig domains and long cytoplasmic tail 1)
- ANK1 (ankyrin 1)
- PRAMEF11 (PRAME family member 11)
- GABBR1 (gamma-aminobutyric acid type B receptor subunit 1)
- HESX1 (HESX homeobox 1)
- PHKB (phosphorylase kinase regulatory subunit beta)
- NRG1 (neuregulin 1)
- ETF1 (eukaryotic translation termination factor 1)
- NRP1 (neuropilin 1)
- PIGB (phosphatidylinositol glycan anchor biosynthesis class B)
- ABL1 (ABL proto-oncogene 1, non-receptor tyrosine kinase)
- CDK1 (cyclin dependent kinase 1)
- AKTIP (AKT interacting protein)
- KIAA0509
- FFAR2 (free fatty acid receptor 2)
- BCKDHB (branched chain keto acid dehydrogenase E1 subunit beta)
- RASGRF1 (Ras protein specific guanine nucleotide releasing factor 1)
- EYA2 (EYA transcriptional coactivator and phosphatase 2)
- MAPKBP1 (mitogen-activated protein kinase binding protein 1)
- COX7B (cytochrome c oxidase subunit 7B)
- ABCC5 (ATP binding cassette subfamily C member 5)
- PPP2R5D (protein phosphatase 2 regulatory subunit B'delta)
- GABBR2 (gamma-aminobutyric acid type B receptor subunit 2)
- IL22RA1 (interleukin 22 receptor subunit alpha 1)
- CTTN (cortactin)
- TCF12 (transcription factor 12)
- KIF14 (kinesin family member 14)
- CACYBP (calcyclin binding protein)
- AGK (acylglycerol kinase)
- ATP2A3 (ATPase sarcoplasmic/endoplasmic reticulum Ca2+ transporting 3)
- ITPR1 (inositol 1,4,5-trisphosphate receptor type 1)
- ZKSCAN4 (zinc finger with KRAB and SCAN domains 4)
